Gene set: CPC017 ASC 24H-tws119-10.0
Species: Homo sapiens
Database: Enrichr library LINCS L1000 Chem Pert
Set type: genes differentially expressed after treatment with a drug or compound
Resource: https://clue.io/

Up-regulated or higher (75):
ADD3, ADRA1A, AGO2, AMACR, ARHGEF10, AURKA, BCL7C, BFSP1, BIN3-IT1, BLOC1S1, C1orf116, CACNA1D, CCND2, CEP104, CHML, COPS7B, CSK, CTRB2, DICER1, DLGAP2, DNAJC24, DTNA, DYSF, EI24, ELF5,
ERG28, FAM234B, FN1, GTF2H2B, H2BC4, HAVCR1, HESX1, HNRNPH2, HSPG2, HUS1, IL16, INKA2, INPP5B, INPP5D, INVS, ITCH, KATNA1, KDM4B, KIF18B, KLHL27, LDLRAP1, MIS18A, MSX1, NRP2, NTRK2,
NUBP2, ODR4, P4HA2, PIP4K2A, PLIN3, PNP, PPP2R5D, PRPF18, PTK2B, RAD50, RASL12, RETSAT, SLC29A1, SRCAP, SZRD1, TAF1A, TAF4, TALDO1, TANC2, TBC1D1, TMEM161A, UGCG, WNT7A, WSB2, XK

Down-regulated or lower (91):
GHRHR, ADCY2, BIRC2, ASGR2, BTF3, PAK4, GPAA1, FOXG1, CTR9, RBM15B, CA4, EGOT, KIF5C, ADM, ICAM3, CRADD, APBB2, ELAVL4, ACVR1, ASPH, CDHR1, PIGB, PKD1L1-AS1, MFSD1, CYP1A1,
AP3D1, LONRF3, BBS10, AP4E1, BFAR, APOC4, SDHB, DCK, GTSE1, CCL5, GGA1, ADRB3, HDGFL3, ADGRE5, ADAMTS6, HSD17B11, SH3BP5, IGFBP2, ARHGAP35, CTTN, CDC20, BRCA2, CORO1A, CREB1, GNAI2,
CHD7, BRD4, APOE, CENPE, ANGPTL2, BCLAF1, CDKN2D, AMT, HSPB1, CCL18, GSTM1, PPID, CDC40, FGA, SMNDC1, EHMT1, HDAC6, PDIA6, SLC5A6, AMDHD2, AMACR, LAMA3, GRN, BHLHE40, BLZF1,
MYL9, ZNF79, CALR, CNOT6, ERLIN1, GFAP, IGFBP1, AMZ2, CALM1, HGD, CHRNG, APOD, ARHGAP25, POLD4, NAXD, BLCAP
